Organism: Homo sapiens
Source: Enrichr library LINCS L1000 Chem Pert Consensus Sigs
Set type: genes differentially expressed after treatment with a drug or compound
Resource: https://maayanlab.cloud/sigcom-lincs/#/Download

Up-regulated or higher (246):
TNFSF4, ASS1, SERPINA3, NRN1, HSPA2, C3, GAS7, PROM1, IGFBP5, RGS16, SPINK2, OLFML3, ZNF331, PYCARD, JMJD6, UTP14A, RUFY2, BEX3, LIMCH1, DNAJA1, SERPINA1, CXCL8, RGS10, ADGRG1, FOS,
PPIC, PURA, CAMKK2, ZNF83, PPP2R5E, NPY, MBP, INSR, SLC17A7, CDKN2C, NUPR1, PLK2, RRP8, SERPINH1, SLC75A1, ELOVL2, MT3, FGF1, DEPP1, GAP43, CRABP1, TBX3, LOX, KHDRBS3, FABP1,
CEACAM7, RIMS2, E2F2, RPL10, APOC1, PDGFD, FBLN1, GPR37, CST1, CLEC2B, NAB1, TIMM22, THBS1, GBP2, NR4A1, CLEC3B, CNN1, BCL11A, TRIB2, LMO2, SLC2A10, EHD3, LMNB1, GNA11, SLC38A1,
TENT5A, EDN3, DDIT3, BEX1, DKK1, AIM2, PXMP2, KDSR, IER5, NUCB2, HNMT, ESD, SEMA3C, PENK, PLP1, OXA1L, COX4I1, NTRK2, PKIG, SLC7A1, KAT6A, SUCLG1, TBXA2R, TSEN34, CXCL12,
PSMD10, MYH10, SLC26A3, MEIS1, DHDDS, RGS4, ETFB, NPTX2, TSPAN7, DNTT, EMP1, TRAF5, CAMK2N1, INA, LY75, MTUS1, GOLGA8A, GFAP, STC1, PLA2G5, SMARCA2, MXRA5, ATF3, CCNB1, SV2B,
GLUL, TXNDC9, ATP1A2, ADM, CHEK2, HSPA1A, FNDC3B, CASP1, ZIC1, FOSB, KCNK12, DNAJA3, AHNAK, SCRN1, NOP53, SEMA6A, AK4, GOT1, ECHDC2, SH3TC1, GABRA1, IL1R1, ROBO1, CAMK2B, CHGB,
STMN2, KIF14, FOXF2, HSPA6, PODXL, VEGFA, DMTF1, ICAM2, DNAJB1, SQOR, ARMCX3, NSG2, OPHN1, ACTA2, SLC2A3, ASNS, ZBTB18, TF, TIMP3, BET1, SERPING1, DDX17, PLAC8, MBOAT7, GNG11,
ARMCX1, SLC2A5, STXBP6, NNMT, ATP2C1, SSX1, KDM5D, CASP10, MBNL2, CFB, RCBTB2, JADE2, NUCKS1, FZD7, GRIA1, TCEAL9, LEFTY1, GPA33, GSE1, LIMS1, LY96, MAP2K5, TSC22D2, TAF9, ZW10,
SNAP25, MELK, NEFH, EGR1, BAG3, EEF1A2, EXT1, RECK, F2RL1, MAB21L1, ARMCX2, CDH1, EGR3, BAALC, PCSK1, RFC2, PLA2G2A, HSPH1, RBM47, SECTM1, SYNM, SLC26A2, MUC4, WDTC1, NEFM,
GSTT2, UBE2S, MAP3K4, SELENOW, MAP1B, ACTC1, HSPB1, CDHR1, ACTG2, SPINK1, ZNF532, IGF2BP3, NOL3, SCN3A, RBFOX1, PRKACB, MS4A12, CHAC1, FAIM2, NOTCH1, LBH

Down-regulated or lower (249):
MGAT4B, VCAM1, SOX9, KLHL2, AREG, NEBL, ID4, LYPD3, CD84, MYBL1, LYPLA1, LDOC1, KRT6B, TUBA1A, STK17A, MAMLD1, TPSB2, RNF144A, HERC5, RBP1, MDFIC, PRDX2, AHNAK2, AKR1B1, SPON1,
CEP57, DOCK4, SELL, AIDA, NOP56, CELSR1, EPHA2, CSTA, HMGN3, BPGM, OSBPL10, PPP1R14B, MNAT1, ALCAM, SLC6A8, CHST15, ARMC1, TMX4, RNASE1, CXCL6, HIP1, FLRT3, ARHGAP29, CHD7, AQP3,
IFI27, KRT6A, CYFIP2, CPA3, PTCH1, PDGFC, RGCC, C2CD5, KRT10, PDE4B, CYP4B1, ITGA3, ING2, TPD52, PLAU, CALML3, UGCG, SIRT3, GLTP, WT1, RNASE6, CST7, MEST, RPS4Y1, SAMHD1,
DHCR24, TCEA1, URI1, GAS2, HMG20B, SFPQ, CACNA2D2, GAB2, IGLL1, SPEN, SPINK5, IGFBP2, IDI1, STAT1, BHLHE41, TGFBI, IMPA2, SLC4A2, DDRGK1, CHST11, SEL1L3, SCGB1D2, CHI3L1, SESN1, GPR137B,
CDCA4, MX1, IRAK1, MAPKAPK3, KIF5B, GSTZ1, RAB38, TTC39A, TCTN1, STK26, CTSO, SCUBE2, NOTCH2, CAPN7, TNC, EIF2S3, BGN, PFN2, TEX2, PCNA, KRT14, RPS6KA2, CNPY3, AMZ2, GZMA,
TES, IDH3B, BTG3, S100A6, ARFGEF1, IFT122, MSN, RAB31, S100A2, AKAP8, EFNB2, CPE, MARCKSL1, PDLIM1, RRAGD, DCK, PPP3CA, SERPINE2, DCBLD2, RASA4, TPSAB1, CD44, MYO9B, SPRR1B, TOB1,
KPNA2, TCTA, EREG, PTBP3, SGPP1, GRSF1, DHX40, LRIG1, KRT16, SERPINI1, CRABP2, PRPF4, PUF60, PTPRN2, FGF13, TSPAN12, MPZL2, PERP, OTULINL, ZNF652, SLC16A6, FASTKD5, RHCG, LGALS1, MAOB,
IFRD2, DSG1, CXCL2, VPS28, GNA15, CANT1, KCNJ15, CSNK2A1, MAF, SERPINB4, FRZB, TMEM45A, SPRR1A, IRF8, RNF130, FKBP1A, RBM34, POLR2L, UXS1, HS2ST1, LEF1, SERPINB3, RNF167, ODC1, DDA1,
RAB2A, YME1L1, SNX10, LTBP2, LGR5, NECTIN3, FGFR3, SCGB2A1, MFAP2, PRKDC, SERTAD2, TYRP1, KRT18, TIMELESS, PTGDS, SLC39A4, KRT1, GPC4, SFTPD, DAXX, HNRNPL, PDP1, ESR1, HLA-DPA1, MSMB,
RNF125, LGALS3BP, STAP1, CPVL, TLK2, WWC2, ATP6V1H, PSMD2, DEPTOR, SLC9D1, ADA2, AMACR, ELOC, PAPSS2, SCRIB, TATDN2, KLF5, C1GALT1, NUMA1, TAP1, CBR4, TGFBR2, CASP2, MSMO1

Set: GALR3 GALP
